acetylsalicylic acid-984
Homo sapiens, Harmonizome dataset CMAP Signatures of Differentially Expressed Genes for Small Molecules

Set type: small molecule perturbation
Association: gene-small molecule associations by differential expression of gene following small molecule perturbation
Measurement: gene expression by microarray

Increased expression (100):
APBB3, ZNF609, FMO5, MTAP, KAZALD1, DTNA, LSM4, ZNF507, ADGRL3, WWP2, SPAG8, ELOVL5, PFKFB2, UPK3B, NR6A1, STAB1, DLGAP4, ARHGAP35, VAMP2, ASTN1, PDGFB, ZNF701, BBLN, GRIK5, CSHL1,
PDE4DIP, PHF8, SH3BP2, COL3A1, RMND5A, TIGD6, TM4SF1, CLCF1, DNAJB12, CCHCR1, MPP2, FAM184A, APBA3, PDE12, CC2D1A, PPP5C, CXCR2, HLA-J, SBNO2, HYAL3, KATNB1, MXD4, ICOSLG, NREP, TRIM29,
COPZ2, KCNS1, RAD54B, KCNK15, POMT2, CROCC, CAMK2G, MED16, SMC4, B9D2, HSPA1L, MAPK8IP3, IGHG1, ACVR1B, UTP25, DCT, PBX2, ARAP2, ITGA3, ZDHHC11, LTBP4, SIM2, ARSB, ITGB5, RPL10,
TTLL3, PSD4, SGCE, TMPRSS4, IRS4, USB1, RGS12, CABIN1, MYL4, ACTG2, CYP17A1, DVL2, NDUFB8, ERN2, PIM2, FCGBP, PICALM, ATP11A, SYMPK, COL6A1, KREMEN2, CAMK4, DGCR11, STXBP6, TSPAN9

Decreased expression (98):
NUS1P3, FAM86C1P, FKBP10, ZNF574, SLC27A6, ZNF212, PODXL2, SNAPC2, PTDSS2, CLEC16A, HIRIP3, CRBN, HEY2, LIG4, BICRA, PCOLCE2, DUSP5, ZNF282, PTBP2, KLHL21, MMP15, RANBP6, ADM, GMIP, SYT17,
SETD1A, MPI, HOOK1, H1-2, PROCR, ZNF721, LOC257152, ZNF408, RAD54L2, FBXW12, MTMR11, OSGEPL1, FANCC, PEX26, PTK6, VPS33A, ZNF248, ANP32A-IT1, SLC35C1, ENTPD7, MAP3K1, DAPP1, RPAP1, GCA, CHST11,
TRMT13, CRABP1, TRAPPC2, GABPA, ARHGAP45, AFAP1, H2AC17, PTPRU, PLEKHB1, CLUHP3, KCTD7, NDRG1, FBXO22, ADGRE5, LOC100287590, BACE1, CD302, PIBF1, CTNNBIP1, HAUS6, LINC00115, TUBA1A, THBS3, H2BC10, ABHD18,
RAC3, RBM42, TAP1, CEBPA, ZCCHC8, ZNF211, SLC35F5, COL9A2, DENND4A, WDR18, PGPEP1, CLIP4, LRRC61, SLC20A2, GTF3C5, EPPK1, RASA2, CPAP, GUSBP3, TRAIP, MTA2, KAT2B, ASPHD1
